Gene set: HIVEP2 KO MOUSE GSE41307 CREEDSID GENE 3094
Species: Mus musculus
Database: Enrichr library TF Perturbations Followed by Expression
Study: GSE41307
Set type: genes differentially expressed after knockdown, knockout, mutation or overexpression of the named gene
Resource: http://www.ncbi.nlm.nih.gov/geo/

Up-regulated or higher (307):
Grp, Abhd12, Abhd3, Actb, Adcy2, Adcy9, Adgrb2, Adgrl1, Aldoa, Aldoc, Ano3, Ap1s1, Ap2m1, Apod, Aqp4, Arl8b, Arpp19, Asphd2, Atl1, Atp1b2, Atp2a2, Atp2b1, Atp2b2, Atp6v0c, Atp6v0d1,
Atp6v0e2, Atp6v1a, Atp6v1d, Atp6v1g2, Atraid, B2m, Baiap2, Basp1, Bhlhe40, Bok, Brinp1, C1qa, C1qb, C1qc, C1ql2, C4b, Hpca, Cacng3, Cadm2, Cadps, Calm1, Calm2, Calm3, Caly, Camk1d,
Camk2b, Camk2n1, Camkk1, Camkk2, Camta2, Capza2, Cat, Cav1, Ccnd1, Cdc42se2, Cebpb, Cfl1, Chchd10, Chgb, Chn1, Clptm1l, Clstn1, Clstn2, Clu, Cops9, Cox5a, Cpeb1, Cplx2, Cpne6, Cpne9,
Csf1r, Cst3, Ctsb, Ctsd, Ctss, Ctxn1, Dagla, Dbp, Dcn, Dctn1, Dgkb, Dgkg, Diras2, Dkk3, Dmxl2, Dnm1, Doc2b, Dusp6, Eef1a2, Egr3, Eif4a1, Enc1, Eno2, Epdr1, Epha4,
Erc2, Fam107a, Fam98b, Fgf13, Fkbp1a, Fkbp8, Frrs1l, Fth1, Fxyd7, Gfap, Gjb6, Gng10, Gpc1, Gpm6a, Gpx1, Gpx4, Gria2, Grina, H2az1, H3f3b, Hexb, Hint1, Hsph1, Ifitm3, Igfbp6,
Inf2, Iqsec3, Itgb8, Itm2a, Kcnab2, Kcnip2, Kcnk1, Kcnt2, Kctd4, Kctd6, Klf10, Klf13, Klf9, Klhl2, Klk8, Lamp5, Lct, Lmo4, Lpl, Lratd1, Lsm11, Lztr1, Lzts3, Map1lc3b, Mapk1,
Mast3, Meg3, Mgll, Mgp, Mlf2, Mmd, MT2A, Myl12b, Napa, Napb, Nbea, Ncdn, Nckap1, Ndrg3, Ndufa10, Nedd4, Neurod6, Npdc1, Nptn, Nptx1, Nptxr, Nrgn, Nrn1, Nrxn3, Nsf,
Ntsr2, Ociad1, Oga, Olfm1, Omg, Paip2, Pcsk2, Pde2a, Pdp1, Pebp1, Penk, Pfkl, Pfn1, Pgm2l1, Phyhip, Pik3r1, Pkia, Pak1, Pla2g7, Plcxd2, Plppr2, Pltp, Polr2k, Ppfia2, Ppia,
Ppp1ca, Ppp1r1a, Ppp3ca, Ppp3r1, Prdx6, Prickle2, Prkar1b, Prkcb, Prkcg, Prrc2b, Psd, Ptgds, Ptk2b, Ptprn, Rab15, Rab6a, Rasd2, Rasgrp1, Rasl10a, Rbfox1, Rbfox3, Rgs17, Rgs2, Rhob, Rida,
Rilpl1, Cck, Rnf112, Rnf167, Rnf187, Rpl10a, Rpl18a, Rpl28, Rplp0, Rragd, Rtn1, Scn1b, Selenop, Selenow, Sema3e, Sema7a, Septin5, Serpinf1, Sgk1, Sgsm2, Sgtb, Sh3bgrl3, Sh3gl2, Sh3glb2, Shisa6,
Skil, Skp1, Slc24a2, Slc2a1, Slc30a3, Slc35f3, Slc39a10, Slc7a14, Smim13, Snph, Snrpn, Spata13, Sqstm1, Add1, Srsf5, Ssr3, Stim2, Strn4, Stxbp1, Sumo2, Susd4, Sv2b, Syn1, Syndig1, Synpr,
Tafa1, Tagln3, Tanc1, Tesc, Thy1, Tma7, Tmem47, Tmsb10, Tmsb4x, Tpt1, Trank1, Tspan3, Tspan7, Tspoap1, Tuba4a, Uba52, Uchl1, Unc5d, Usp22, Vdac1, Vdac3, Vim, Vtn, Wbp2, Wdr7,
Wfs1, Ypel4, Ypel5, Ywhab, Ywhae, Ywhah, Ywhaz

Down-regulated or lower (236):
Hspd1, Mal, Tuba1a, Rps21, Itpr1, Rplp1, Evi5, Gprasp2, Mapk10, Snap47, Ccn3, Rpn1, Rheb, Elmod1, Scamp1, Rps23, Ptma, Hmgcs1, Slc17a6, Ldhb, Rgs5, Manf, Eif4a2, Slc6a15, Rasgrf2,
Adcy1, Tafa2, Pgrmc1, Clk1, Fam171b, Selenok, Rps7, Maged1, Zwint, Kif5a, Cadps2, Rps15, Pacsin2, Hsp90b1, Vgf, Prkar1a, Pnck, Stmn1, Dgat2, Homer2, Crym, Fam81a, Htr2c, Lxn, Nnat,
Malat1, Chordc1, Tpd52l1, Hpcal1, Ahcyl2, Pcbp1, Chd3, Ndufb3, Gabrb1, Pomp, Tmem130, Rpl3, Park7, Mapk3, Dnaja1, Pkm, Kcnj13, St6galnac5, Tppp, Prdx5, Egr1, Arpc2, Rnf145, Eid1, Enpp2,
Uqcrh, Rpl22l1, Atp5f1b, Arc, Nr4a1, Septin8, Kctd12, Rpl19, Bex1, Hsp90ab1, Sparcl1, Rps29, Ly6h, Nme2, Rps5, Rps24, Oaz1, Glo1, Tubb4a, Rpl38, Elavl4, Pcdh8, Ppp1cc, Rps19, Cct6a,
Hspa5, Pcsk1n, Bex3, Msantd4, Tuba1b, Sst, Arl6ip1, Ndufs1, Dgkh, Sptan1, Hspa8, Cyc1, Tubb2a, Rpl13a, Prdm8, Amd1, Zcchc12, Snca, Atp5f1a, Calb1, Bex2, Pcp4l1, Qdpr, Fabp7, Fos,
Nsmf, Rasl11b, Ndufa13, Cdh11, Rpl35a, Rps11, Rpl14, Hspa1b, Tvp23b, Rapgef5, Shc3, Myl6, Ctnnb1, Ero1a, Slco1c1, Gnal, Nr4a2, Ddn, Folr1, Aamp, Atp5pd, NR1I4, Mrfap1, Rpl26, Btbd3,
Dnajb1, Rpl21, Kcnmb4, Trim17, Gng4, Cnp, Tceal9, Ndufb7, Rab3a, Ndufa1, Atp1b1, Chst1, Irs1, Gabra1, Rpl27a, Marcksl1, Pdia6, Resp18, Rfx3, Vsnl1, Igf2, Septin7, Gda, Ttr, Nsg2,
Vdac2, Tubb2b, Nts, Dner, Igfbp2, Ndufv1, Gabarapl1, Clic6, Dsp, Ddx17, Ndufs2, C1ql3, Snhg8, Fez1, Atp5mk, Pcp4, Chchd2, Rpl23a, Fbxl16, Rps27a, Serinc1, Gnai1, Hpcal4, Osbpl1a, Rps26,
Mfge8, Sostdc1, Atp5mc3, Rps28, Cox6c, Rpl8, Npy, Cplx1, Gad1, Rpl5, Gas5, Igfbp4, Aco2, Miat, Rpl11, Pvalb, Ermn, Rpl23, Cryab, Akr1a1, Morf4l2, Syt4, Rpsa, Ntrk2, Dync1li2,
Prmt2, Fam131a, Bckdhb, Gucy1b1, Pja2, Rpl4, Dclk1, Ptprn2, Slc4a10, Mt3, Bhlhe22
